# HI-TOPK-032_COLO 205

Organism: Homo sapiens
Source: Harmonizome dataset Tahoe Therapeutics Tahoe 100M Perturbation Atlas
Set type: drug perturbation
Association: gene-drug perturbation associations by differential expression of gene following drug perturbation
Measurement: gene expression by RNA-seq

HI-TOPK-032 perturbation in COLO 205 cell line (Tahoe Therapeutics)

Increased expression (100):
- LMO7 (LIM domain 7)
- LCN2 (lipocalin 2)
- MACC1 (MET transcriptional regulator MACC1)
- MYO1E (myosin IE)
- DNAJC15 (DnaJ heat shock protein family (Hsp40) member C15)
- SPTBN1 (spectrin beta, non-erythrocytic 1)
- AKAP13 (A-kinase anchoring protein 13)
- LRCH1 (leucine rich repeats and calponin homology domain containing 1)
- SMAD3 (SMAD family member 3)
- KYNU (kynureninase)
- HIVEP2 (HIVEP zinc finger 2)
- CXCL8 (C-X-C motif chemokine ligand 8)
- B4GALT5 (beta-1,4-galactosyltransferase 5)
- SRRM2 (serine/arginine repetitive matrix 2)
- NFAT5 (nuclear factor of activated T cells 5)
- AREG (amphiregulin)
- EREG (epiregulin)
- EXT1 (exostosin glycosyltransferase 1)
- DUSP10 (dual specificity phosphatase 10)
- TNFRSF21 (TNF receptor superfamily member 21)
- TJP1 (tight junction protein 1)
- MX1 (MX dynamin like GTPase 1)
- CTNNB1 (catenin beta 1)
- HKDC1 (hexokinase domain containing 1)
- ITGA2 (integrin subunit alpha 2)
- MAN1A1 (mannosidase alpha class 1A member 1)
- PDZD8 (PDZ domain containing 8)
- SLC2A1 (solute carrier family 2 member 1)
- SIPA1L2 (signal induced proliferation associated 1 like 2)
- TNFAIP3 (TNF alpha induced protein 3)
- ETV6 (ETS variant transcription factor 6)
- ERN1 (endoplasmic reticulum to nucleus signaling 1)
- OAS1 (2'-5'-oligoadenylate synthetase 1)
- PPP1R15A (protein phosphatase 1 regulatory subunit 15A)
- IMMP2L (inner mitochondrial membrane peptidase subunit 2)
- HSP90AB1 (heat shock protein 90 alpha family class B member 1)
- CYP3A5 (cytochrome P450 family 3 subfamily A member 5)
- EFNB2 (ephrin B2)
- DST (dystonin)
- STK24 (serine/threonine kinase 24)
- GCLC (glutamate-cysteine ligase catalytic subunit)
- YAP1 (Yes1 associated transcriptional regulator)
- ELOF1 (elongation factor 1)
- RND3 (Rho family GTPase 3)
- CLDN4 (claudin 4)
- CTBP2 (C-terminal binding protein 2)
- TOX3 (TOX high mobility group box family member 3)
- NFKB1 (nuclear factor kappa B subunit 1)
- C6orf132 (chromosome 6 open reading frame 132)
- MAP4K4 (mitogen-activated protein kinase kinase kinase kinase 4)
- ST14 (ST14 transmembrane serine protease matriptase)
- HSP90AA1 (heat shock protein 90 alpha family class A member 1)
- VMP1 (vacuole membrane protein 1)
- SOX9 (SRY-box transcription factor 9)
- INTS6 (integrator complex subunit 6)
- OAS3 (2'-5'-oligoadenylate synthetase 3)
- ITGB8 (integrin subunit beta 8)
- SLK (STE20 like kinase)
- MEIS2 (Meis homeobox 2)
- FZR1 (fizzy and cell division cycle 20 related 1)
- FNIP2 (folliculin interacting protein 2)
- INPP4B (inositol polyphosphate-4-phosphatase type II B)
- CATSPERB (catsper channel auxiliary subunit beta)
- DPP4 (dipeptidyl peptidase 4)
- DUSP16 (dual specificity phosphatase 16)
- STS (steroid sulfatase)
- NCEH1 (neutral cholesterol ester hydrolase 1)
- KTN1 (kinectin 1)
- TTC39B (tetratricopeptide repeat domain 39B)
- TSC22D1 (TSC22 domain family member 1)
- CYSTM1 (cysteine rich transmembrane module containing 1)
- HUWE1 (HECT, UBA and WWE domain containing E3 ubiquitin protein ligase 1)
- XDH (xanthine dehydrogenase)
- LYN (LYN proto-oncogene, Src family tyrosine kinase)
- C3orf52 (chromosome 3 open reading frame 52)
- CD55 (CD55 molecule (Cromer blood group))
- DCBLD2 (discoidin, CUB and LCCL domain containing 2)
- TCF7L2 (transcription factor 7 like 2)
- EFNA5 (ephrin A5)
- TMC5 (transmembrane channel like 5)
- LURAP1L (leucine rich adaptor protein 1 like)
- RAB3IP (RAB3A interacting protein)
- CD44 (CD44 molecule (IN blood group))
- TACSTD2 (tumor associated calcium signal transducer 2)
- EHBP1 (EH domain binding protein 1)
- ADAM10 (ADAM metallopeptidase domain 10)
- ADAMTS9 (ADAM metallopeptidase with thrombospondin type 1 motif 9)
- MYH9 (myosin heavy chain 9)
- EZR (ezrin)
- FN1 (fibronectin 1)
- RBM47 (RNA binding motif protein 47)
- TMEM65 (transmembrane protein 65)
- AKAP12 (A-kinase anchoring protein 12)
- MAL2 (mal, T cell differentiation protein 2)
- EPS8 (EGFR pathway substrate 8, signaling adaptor)
- MAP4K3 (mitogen-activated protein kinase kinase kinase kinase 3)
- BCL2L1 (BCL2 like 1)
- RPL21 (ribosomal protein L21)
- CRIM1 (cysteine rich transmembrane BMP regulator 1)
- FOS (Fos proto-oncogene, AP-1 transcription factor subunit)

Decreased expression (100):
- HSPA5 (heat shock protein family A (Hsp70) member 5)
- ZMYND8 (zinc finger MYND-type containing 8)
- HSP90B1 (heat shock protein 90 beta family member 1)
- BTBD9 (BTB domain containing 9)
- SCD (stearoyl-CoA desaturase)
- LYZ (lysozyme)
- B2M (beta-2-microglobulin)
- TPT1 (tumor protein, translationally-controlled 1)
- DNAJC3 (DnaJ heat shock protein family (Hsp40) member C3)
- HLA-B (major histocompatibility complex, class I, B)
- NPSR1 (neuropeptide S receptor 1)
- TXNIP (thioredoxin interacting protein)
- PTMA (prothymosin alpha)
- PHF3 (PHD finger protein 3)
- EGLN3 (egl-9 family hypoxia inducible factor 3)
- AHI1 (Abelson helper integration site 1)
- GFPT1 (glutamine--fructose-6-phosphate transaminase 1)
- RHOBTB3 (Rho related BTB domain containing 3)
- NDRG1 (N-myc downstream regulated 1)
- STAT1 (signal transducer and activator of transcription 1)
- MBNL2 (muscleblind like splicing regulator 2)
- PERP (p53 apoptosis effector related to PMP22)
- CANX (calnexin)
- PLA2G2A (phospholipase A2 group IIA)
- N4BP2L2 (NEDD4 binding protein 2 like 2)
- P4HB (prolyl 4-hydroxylase subunit beta)
- GMDS (GDP-mannose 4,6-dehydratase)
- PARP14 (poly(ADP-ribose) polymerase family member 14)
- GOLGB1 (golgin B1)
- ARFGEF2 (ARF guanine nucleotide exchange factor 2)
- SEC31A (SEC31 homolog A, COPII component)
- HDLBP (high density lipoprotein binding protein)
- PDIA3 (protein disulfide isomerase family A member 3)
- NT5C3A (5'-nucleotidase, cytosolic IIIA)
- ANKHD1 (ankyrin repeat and KH domain containing 1)
- EGR1 (early growth response 1)
- PARP4 (poly(ADP-ribose) polymerase family member 4)
- RBM39 (RNA binding motif protein 39)
- SQSTM1 (sequestosome 1)
- ERO1A (endoplasmic reticulum oxidoreductase 1 alpha)
- PGK1 (phosphoglycerate kinase 1)
- WDR45B (WD repeat domain 45B)
- SEC24D (SEC24 homolog D, COPII component)
- RPL35A (ribosomal protein L35a)
- RAB1A (RAB1A, member RAS oncogene family)
- DDX17 (DEAD-box helicase 17)
- ATP1B1 (ATPase Na+/K+ transporting subunit beta 1)
- HM13 (histocompatibility minor 13)
- FNDC3A (fibronectin type III domain containing 3A)
- ZMYM2 (zinc finger MYM-type containing 2)
- NF1 (neurofibromin 1)
- TTC3 (tetratricopeptide repeat domain 3)
- AP3B1 (adaptor related protein complex 3 subunit beta 1)
- PATJ (PATJ crumbs cell polarity complex component)
- HLA-E (major histocompatibility complex, class I, E)
- ANXA2 (annexin A2)
- LOC112694756 (uncharaterized LOC112694756)
- ABLIM1 (actin binding LIM protein 1)
- MAP7 (microtubule associated protein 7)
- HBS1L (HBS1 like translational GTPase)
- RPL34 (ribosomal protein L34)
- ANKRD10 (ankyrin repeat domain 10)
- ERRFI1 (ERBB receptor feedback inhibitor 1)
- RRBP1 (ribosome binding protein 1)
- DHRS3 (dehydrogenase/reductase 3)
- H1-0 (H1.0 linker histone)
- ARHGAP26 (Rho GTPase activating protein 26)
- CTSD (cathepsin D)
- COPB1 (coat protein complex I subunit beta 1)
- COPB2 (coat protein complex I subunit beta 2)
- KDM3A (lysine demethylase 3A)
- MCTP2 (multiple C2 and transmembrane domain containing 2)
- DIS3 (DIS3 exosome endoribonuclease and 3'-5' exoribonuclease)
- AHNAK (AHNAK nucleoprotein)
- PIBF1 (progesterone immunomodulatory binding factor 1)
- COG6 (component of oligomeric golgi complex 6)
- XAF1 (XIAP associated factor 1)
- CBFA2T2 (CBFA2/RUNX1 partner transcriptional co-repressor 2)
- RIGI (RNA sensor RIG-I)
- PKM (pyruvate kinase M1/2)
- LDHA (lactate dehydrogenase A)
- PIK3C2A (phosphatidylinositol-4-phosphate 3-kinase catalytic subunit type 2 alpha)
- SLC38A1 (solute carrier family 38 member 1)
- GOLGA2 (golgin A2)
- PRKCA (protein kinase C alpha)
- HLA-C (major histocompatibility complex, class I, C)
- RTN3 (reticulon 3)
- SYNE2 (spectrin repeat containing nuclear envelope protein 2)
- MORF4L2 (mortality factor 4 like 2)
- BIRC6 (baculoviral IAP repeat containing 6)
- TNRC6B (trinucleotide repeat containing adaptor 6B)
- TM9SF2 (transmembrane 9 superfamily member 2)
- GNAS (GNAS complex locus)
- RPS24 (ribosomal protein S24)
- WASF2 (WASP family member 2)
- TFRC (transferrin receptor)
- SSH2 (slingshot protein phosphatase 2)
- TM4SF19 (transmembrane 4 L six family member 19)
- SREBF2 (sterol regulatory element binding transcription factor 2)
- ZKSCAN1 (zinc finger with KRAB and SCAN domains 1)
